CRCGN016_MCF10A.TP53.M_24H:M10
Homo sapiens, Harmonizome dataset Carcinogenome Chemical Perturbation Carcinogenicity Signatures

dibromomannitol 99.8 um perturbation at 24 h in MCF10A.TP53.M (Carcinogenome)

Set type: small molecule perturbation
Association: gene-small molecule perturbation associations by differential expression of gene following small molecule perturbation
Measurement: gene expression by L1000 assay

Increased expression (11):
MAMLD1, WIF1, GATA3, CASP7, HBA1, COMP, NGRN, MDN1, UGDH, TCFL5, FLNA

Decreased expression (11):
DYNLT3, COG2, PMM2, TCTA, TCEAL4, CDKN1B, PPP2R5E, CLPX, BAD, HEATR6, TLK2
